# Tet2-Mediated Clonal Nonconditioned Age-Associated GSE146812 1

Organism: Mus musculus
Source: Enrichr library RNAseq Automatic GEO Signatures Mouse
Set type: genes differentially expressed between conditions of a GEO RNA-seq study

Up-regulated or higher (250):
9930111J21Rik1 Abcd1 Adam8 Adgre1 Ahr Alas2 Aoah Ap1b1 Arhgap25 Arhgap30 Arhgap45 Arhgdib Arpc1b Arrb2 Arrdc1 Atp8b4 Atxn7l1 B430305J03Rik B4galnt1 BC028528 Birc3 Bst1 Bub1b C1qb C1qc
Cadm1 Ccl12 Ccnb1 Ccnf Cd14 Cd300c2 Cd300ld Cd72 Cd74 Cd79b Cd83 Cdc20 Cdk18 Ciita Cited2 Ckap2l Clec4b1 Clec4n Clrn3 Coro1a Coro2a Csf2ra Csk Ctss Cyth4
Dck Dennd1c Dglucy Dhx58 Dock2 Dok3 Dpep2 E2f1 Ebi3 Efhd2 Egr2 Etv6 F11r Fancg Fcgr4 Fcrl2 Fermt3 Fgd2 Fgd3 Fgl2 Fpr2 Fxyd5 Fyb1 Gbp9 Gdf3
Gm10171 Gm13835 Gm15931 Gm2a Gm9830 Gngt2 Gpr65 H2-Aa H2-Ab1 H2-DMa H2-DMb1 H2-DMb2 H2-Q6 Havcr2 Hck Hcls1 Ifi204 Ifi206 Ifi209 Ifi47 Ifit3 Igsf6 Igtp Il10ra Il1b
Il2rg Irf5 Irf7 Irgm1 Isyna1 Itgb2 Itgb7 Kcna3 Kcnn4 Kif23 Kif2c Laptm5 Lcp2 Lgals3bp Lgals9 Lgmn Lilra6 Lilrb4a Limd2 Lpcat2 Lrch4 Mapk14 Mcub Metrnl Mgl2
Milr1 Mmp13 Mmp25 Ms4a4c Ms4a6c Ms4a6d Mxd1 Myo1f Myo1g Napsa Nckap1l Nfam1 Nfkbid Nosip Nt5dc2 Oas1a Oas1g Oas2 Oasl2 Ogfr Ogfrl1 Osm Parp1 Parvg Pdcd1lg2
Peli1 Pfkfb3 Pfkfb4 Phf11a Phf11b Phf11d Pik3ap1 Pik3cd Pilrb1 Pira13 Pira2 Pirb Pkn1 Plbd1 Plcg2 Pld4 Pmaip1 Ppp1r12c Ppp1r15a Prdm1 Prkcb Prr5l Psmb8 Ptpn6 Ptpro
Rab20 Rab7b Rac2 Racgap1 Ramp1 Rap1gds1 Rasa4 Rasgef1b Rigi Rassf4 Ripk3 Rnf114 Rps6ka1 Rtp4 Samhd1 Sash3 Scarb1 Scimp Sdc3 Selplg Sla Sh3bp2 Siglece Sirpa Slamf8
Slc12a7 Slc15a2 Slc15a4 Slc16a3 Slc25a45 Slc28a2 Slc37a2 Slc45a4 Slfn1 Slfn2 Snx20 Snx8 Sorl1 Spi1 Stard3 Stat1 Stat4 Sting1 Stk10 Stk4 Stmn1 Stom Stxbp2 Syngr2 Tacc3
Tap1 Tgtp2 Themis2 Tifab Tlr1 Tlr2 Tnfrsf11a Tnfsf4 Tnip2 Treml4 Trex1 Trim14 Trim30a Trim30c Trpm2 Tspan13 Tspan32 Twf2 Ugt1a7c Unc119 Unc93b1 Vamp8 Vav1 Vsir Xaf1

Down-regulated or lower (249):
Akap19, Clip3, Cilp, Rora, Aspn, Larp6, Aebp1, Gas1, Tmem100, Matn2, Loxl2, C1ra, Mfap5, Efemp1, Zfp9, Olfml3, Dcn, Gsn, Rbms3, Col5a3, Gstm1, Olfml2b, Gfpt2, Adamts2, Farp1,
Ret, Npdc1, Itgbl1, Tek, Mmp2, Wwtr1, Timp3, Heg1, Ddah2, Sparc, Palm, Oaf, Adamtsl2, G0s2, Ace, Hspg2, Cd34, Plekhh2, Steap4, Gpr153, Rarres2, Lum, Col6a6, Afap1, Ackr3,
Naalad2, Prex2, Mpdz, Abca8b, Ghr, Serpina3n, Thbs3, S100a16, Col5a2, Ppl, Ntn4, Cavin3, Serpinf1, Medag, Lrrn4cl, Tnxb, Serpine2, Cd55, Emp1, Vwa1, Fstl1, Tns2, Dpt, Lamb1, Col5a1,
Gxylt2, Rhoj, Rbp1, Pcolce2, Cp, Lepr, Tcf21, Eln, Ndn, Lama2, Creb3l2, Pi16, Itih5, Atp1a2, Clec3b, Pla1a, Ramp2, Abi3bp, Vcan, Armcx1, Cd248, Sulf1, Cavin1, Crip2, Fbln1,
Il1r1, Nbl1, Pcolce, Lamc1, F2r, C1s1, Fbln5, Igf2r, Col1a2, Arhgef40, Ptgfr, Col8a1, Plod2, Pi15, Pcdhgc3, Adh1, Hic1, Bgn, Pde9a, Akap12, Kdelr3, Cygb, Osbpl5, Angptl2, Smoc2,
Mmp23, Sdc2, Col6a1, Adgrd1, Abca8a, Ptgis, Gstm2, Abca6, Pdgfrb, Vgll3, Pcdh7, Nfia, Nedd4, Mast4, Dbn1, Apod, Ahnak2, Dchs1, Fam124a, Dclk1, Adamtsl3, Efcc1, Islr, Ndrg2, Ccdc80,
Hmcn2, Ablim1, Pcdhb21, Gulp1, Spsb1, Ntn1, LHFP, Srpx, Ddr2, Eml1, Ehd2, Msrb3, Nckap1, Plekha6, Nid1, Sod3, Pam, Scara5, Col4a2, Inhbb, Prelp, Entpd2, Ltbp4, Col4a4, Fxyd1,
Ccn2, Fbln2, C1qtnf7, Mrc2, Nfib, Ogn, Peg3, Parva, C1qtnf2, Col6a2, Lama4, Tmem263, Lpar1, Synm, Fhl1, B3gnt9, Plac9, Adamts5, Sptbn1, Ppic, Cald1, Ccl11, Scd2, Col4a1, Plxna2,
Col3a1, Megf10, Gpx3, Cped1, Fibin, Sparcl1, Srpx2, Sfrp1, Ebf2, Hsd11b1, Serpinh1, Bmper, Prss23, Bmp1, Emp2, Col6a3, Col1a1, Scd1, Igfbp6, Antxr1, Pcdh19, Egfr, Serping1, Plpp3, Mfap4,
Igfbp7, Spon1, Ccn1, Abca5, Htra3, Ms4a4d, Ssc5d, Tril, Mgp, Fmo2, Mmp14, Slit3, Itm2a, Penk, C3, Heyl, Tgfbr3, Smtnl2, Ecm2, Mxra8, Scn7a, Pdgfra, Fbn1, Pxdn

Study: GSE146812
